Organism: Mus musculus (genes given as human orthologs)
Source: ChEA3 benchmark signatures
Content: genes that go up after a single transcription factor is knocked out, knocked down or overexpressed (GEO study)

Genes (154):
SLC25A20 APOA2 ARHGEF26 ACAA2 F2 C8A GOT1 EPHX2 NNMT KLF15 LPIN1 SLC38A4 UBD P4HB HADHB SLC27A2 GPT2 CTH PCK1 TFF3 CYP7A1 SERPIND1 HPN RBP1 MSRB1
MAT1A RETSAT ADH1A HP GLRX5 AFM GYS2 GSTA2 AZGP1 GSTP1 FMO5 UGT2A3 APOE PZP C4BPA IGFBP4 PPP1R3B SLC2A2 CYP2E1 APOA1 APOA5 TMEM176A SELENBP1 NME2 SAA4
AHCY ARG1 TTPA ACADM HERPUD1 CEBPB ATP5MC3 ABCD3 CPT1A TMEM176B HMGCS2 ACOX1 GLS2 STARD10 G0S2 PPIA UPP2 ASL ACSL1 S100A9 AASS MAN2A1 SLC25A39 SERPINA6 ESD
LDHA RPLP1 HADH ACADVL SARDH APOC3 AGT AKR1A1 IL5 CAT AMBP BHMT CSTB APOF ATP5F1B SLC38A3 AK2 APOC1 SERPINF2 POR COXFA4 SCP2 RBP4 ETFB GAMT
CBR3 AHSG TTC39C GPT UOX ETNK2 ALDH9A1 ALB S100A8 ALAS1 DECR1 PON1 BNIP3 IDH1 TTR TDO2 PGRMC1 CBR1 ATP5MC1 SEPHS2 CFHR1 FBP1 GVINP1 ABCG2 ETFBKMT
FDX1 SORD HGFAC LAMP1 VKORC1 MGST1 UQCRB PIPOX UGT1A10 GSTA1 ERRFI1 HSD17B4 CHDH ETFA HPX EHHADH G6PC1 SEC61G APOH ALDH1A1 TAT PAH GLUD1 EGR1 SDS
GC PHYH SERPINC1 PNPO

Experiment: JUN DOMNEG MOUSE GSE6850 CREEDSID GENE 1505 UP
